AHR KO MOUSE GSE48130 CREEDSID GENE 1464 UP
Mus musculus (genes given as human orthologs), ChEA3 benchmark signatures

Content: genes that go up after a single transcription factor is knocked out, knocked down or overexpressed (GEO study)

Genes (129):
REG3G, SOCS3, IFI30, BPGM, TNFRSF12A, RHOC, CCL17, ISG20, ELOB, MT1A, EFHD2, CD52, KLF10, CARD11, OAZ1, UBB, S100A11, PIP4K2C, SLC4A1, CST3, GRB2, HCLS1, CLEC1B, SLC25A39, LAMP1,
ISCA1, NAPSA, ALAS2, ATP5F1E, LCP1, RPS5, GPX1, F7, MARCO, SLC25A37, BCL3, MT2A, H3C4, GSTM3, TUBA1B, SMDT1, ALDH1A1, LGALS3, APOC1, ALDOA, HMOX1, PIGT, TPM3, HVCN1, HCK,
TUBA1C, RPL18A, TMBIM6, HP, GADD45G, SEPTIN9, COX17, UBE2O, GDF15, FABP4, S100A9, PSMB6, NRROS, PTPRZ1, SH3BGRL3, FAU, PRXL2A, COTL1, TXNRD1, CH25H, PRDX2, RGCC, ACTG1, RILPL2, DHRS7,
COX4I1, ANP32B, UBE2S, SNCA, CCL5, LITAF, PPP1CB, RSAD2, SQSTM1, H1-2, PLEK, F10, NFKBIA, ZMYND15, RELB, RPS29, TGM2, PRDX1, FCER1G, APOE, LGMN, GSTM1, CCR7, SPP1, SFTPC,
GRN, CCNDBP1, SSRP1, EHD1, CD63, CD83, CLEC7A, ADGRE5, CD24, RPL7A, RALGDS, CD74, FABP1, COX5B, CTSZ, CCND2, PTPN1, ALAS1, UBC, ARHGDIA, FAM220A, SEC61G, ID2, H3-3B, TRAF1,
TNFAIP2, MTX1, HSP90AB1, SCGB1A1
